Organism: Homo sapiens
Source: Enrichr library RNAseq Automatic GEO Signatures Human
Set type: genes differentially expressed between conditions of a GEO RNA-seq study

Up-regulated or higher (250):
PHLDB3, AHNAK2, CLN8, DUSP11, DCTN5, BBC3, RPS19, SESN1, VWCE, TIMP3, TRPV2, ANKRA2, FLYWCH1, PGF, FHL2, EDA2R, ZNF561, TOB1, LMNA, PRKCI, GADD45A, BCLAF3, RP11-611O2.3, TRIM55, MTHFD1L,
SLC30A1, HMGA2, MMP14, DUSP1, SLC16A3, TENT5A, POLH, ANXA4, MCC, BLCAP, PHLDA3, RUSC2, THSD1, SENP6, NDRG1, CSF1, PRKAB1, CAVIN2, NACC2, PLK2, GPCPD1, PDGFA, IL11, PLEC, RAP2B,
KHNYN, PSTPIP2, TMBIM1, SMIM3, NUAK2, OSBPL3, NDST1, FADS3, ZFPM1, CERS5, TRIM2, SERTAD1, MDM2, DDIT4, GLTP, EI24, OPTN, ARID3A, DYRK3, KSR1, USP35, SLC12A4, ZNF79, CCNG1, STAT3,
CLDN1, PRAG1, SUSD6, PTP4A1, ZMAT3, REV3L, SESN2, IL21R, TRIAP1, RP11-467J12.4, KDM4B, TRIM35, PPP4R3A, STARD4, CD109, ZNF654, ZFYVE1, RPS27L, LRATD2, KRT17, FDXR, TRAF4, PARD6G, PPFIBP1, PPME1,
CEP85L, BAX, METRNL, LYPLA2, RNF19B, TNFRSF10A, ORAI3, PRKCD, BCL2L1, RPL23AP7, CSNK1G1, TCP11L1, IKBIP, NADSYN1, SNX33, TNFAIP1, YPEL5, SEMA3F, MIMS2, ITGA2, STOM, MAPK13, PRKX, RPL23AP82, IRF2BPL,
GPR87, ZNF337, MRPL49, TBC1D2, BLOC1S2, RPL23AP53, SOCS2, INPP1, PIDD1, RFK, TNFRSF10B, C6orf120, FAS, CPEB2, CREBRF, FSTL3, DNAI3, DHRS7, DKK1, TSKU, PLCL2, MAST4, CDC50A, DNAAF9, MEAK7,
LIMK2, HSPB8, EFNB1, ABTB2, TAP1, CD46, DDR1, VPS37D, INKA2, ESYT2, PRKAB2, FRMD6, BAALC, FLNC, CSPG4, FAM13C, NUPR1, KIF26B, XPC, ARVCF, BHLHE40, EPHA2, ZNF385A, WWP1, CABYR,
CH507-9B2.1, BTG2, IER5, FBXW7, TNFSF4, PPM1D, DDB2, RUFY3, BAIAP2L1, RIT1, SLC9A1, BAK1, SLC17A5, TP53INP1, PRDM1, PLK3, RNF185, BTBD19, RFX7, TIGAR, GPC1, DCUN1D3, CD82, RGS20, SEPTIN11,
PLEKHG1, TNFRSF10C, CCDC9B, CDKN1A, CDC42SE1, GDF15, GCC2, APH1B, EDEM1, FBXO22, NOTCH3, SLFN5, HAS2, SLC5A3, YBX3, DUSP14, KCTD11, XPR1, RGL1, IFT20, DRAM1, TEP1, TRIM22, ASCC3, TRIM32,
CCDC90B, COL27A1, RALGAPB, STX6, P4HA2, TMEM135, RDH10, PLXNB2, AEN, SARS1, ACER2, TMEM68, ITPKC, TRIM38, ARHGEF3, SAT1, RRAD, SYNPO, FGF2, MKNK2, FCHO2, RRM2B, SFXN3, VDR, BTBD10

Down-regulated or lower (250):
CASP8AP2, PEG10, NPAT, CNOT9, HLTF, RFWD3, STIL, TTLL12, LIN54, DDX11, PAICS, GMPS, PRPF4, BRI3BP, EML4, HUNK, UBR7, GPRIN1, SLC7A2, TOPBP1, ERI1, CDCA7L, RBM15, DDX20, CBX5,
PDXP, ANP32A, BRCA2, SLC19A1, SF3B3, PTX3, BRIX1, DSCC1, WEE1, POP7, POLE3, RNF168, CENPC, NOLC1, CEP295, POLA2, FAM111B, MYB, ZDHHC14, CDT1, DTL, PASK, DCLRE1B, UHRF1, CEP97,
PALS2, SRSF2, RBMX, URB2, FANCE, CDC6, SF3A2, BRD3, SUZ12, PARP1, UTP4, C19orf48P, SNRNP40, PHLDB2, DSN1, RAVER2, E2F8, CLSPN, PNN, PLCE1, RFC4, RPA2, TTF2, TAF5, GINS3,
SIN3A, FKBP5, PSMG1, WDHD1, CENPP, POLR1E, HSPA8, SMYD4, NUP153, FANCG, SPIN4, ZNF718, EXO1, PRIM2, HMGXB4, SMCHD1, ANAPC1, BAZ1B, CNTLN, MASTL, UNG, LRR1, SLC25A29, RAD18, SLF1,
PPAT, RAVER1, ORC1, SENP1, TONSL, CXCL8, TMEM201, HHEX, PM20D2, CABLES2, SLF2, TP53, RAD54B, BCL2, GPATCH11, PHF13, CCNE1, IMPA2, SASS6, USP37, INSR, GUCD1, NSD3, CCDC138, CCP110,
TMEM131L, MAT2A, FIGNL1, MCM10, FANCM, POLE2, RBBP4, TICRR, CDC25A, SRRM1, SLC29A1, BARD1, TOP3A, XRCC2, RIBC2, LMO4, CHERP, CASP2, RP11-424C20.2, FAM111A, TENT5B, CHD4, EME1, TIPIN, PAXIP1,
TFAP4, BUD13, ZMYND19, CDCA7, DNA2, BEND3, CBR3, NOP56, ATAD3A, ITPRIPL1, CDKN2C, TUBGCP5, FBXO21, FANCB, CEP192, BRIP1, PPIF, WDR76, RECQL4, CDKN1B, CCNE2, CFAP20, SAP130, PITHD1, E2F2,
MYO19, FANCL, MYC, CHD1, MCM5, CDK2, PSMC3IP, LRRC45, HYLS1, RMI1, MSH2, GRWD1, C5, KIF18A, LRRCC1, TIFA, C1orf21, EXOSC9, SUV39H1, PARP2, CCL2, GGA2, DHCR24, ZGRF1, ADAMTS3,
SAMD1, LSM2, CTCF, POLD3, CLDN11, TTI1, GEMIN4, CSTF2T, DBF4, MPHOSPH9, TNFRSF1B, TSEN54, CHAF1A, MBD4, YEATS4, RFC1, C4orf46, NUP62, CHEK1, RP11-458D21.5, NEIL3, ZNF184, SLBP, CEP57, SMC3,
MSH6, CNOT10, PRIM1, FAM161A, NUP35, GJC1, ATAD5, AUNIP, CEBPZ, ERCC6L, RTTN, MEPCE, TMEM97, KLHL23, ZNF367, CPSF3, MLLT6, RNF138, FBXO5, MAGI3, CDC7, ELOVL2, RNF26, POLD1, AHCTF1

Gene set: Timecourse P53 Nutlin-3A Imr90 GSE139003 1
Study: GSE139003
